Organism: Homo sapiens
Source: Harmonizome dataset CMAP Signatures of Differentially Expressed Genes for Small Molecules
Set type: small molecule perturbation
Association: gene-small molecule associations by differential expression of gene following small molecule perturbation
Measurement: gene expression by microarray

Increased expression (98):
H1-3 KCNMB2 SYNDIG1 FCAR RBM5 GAD1 CFAP70 CHST1 ANKH SH3BP2 ELAC2 ERN1 MARK4 ZNF639 SLCO2A1 RPS4Y1 ADAMTS12 ELOVL5 KCNMA1 ST6GAL1 HYAL1 EFS RIN1 PRDX2 ONECUT2
NFKBIL1 EVI5 PRLR FCER1A GIPR NDST1 GPR137 LTBP2 AKAP4 NPR1 H3C11 PIGQ ARK2N PLEKHF1 TMEM209 SLC35D1 PMAIP1 TNFRSF25 SPTBN1 SOAT2 SOS2 SVEP1 HOXC5 PHC3 RHOH
ADTRP SLC17A7 N4BP3 KCNAB2 TIMP3 SGCE PAICS RND1 PARD6B TMEM212 USB1 GGA3 SLC6A13 HTR6 LRP12 TAAR5 KANSL1L GNAT2 IGLJ3 AKAP8L CYP2A6 MAN1A2 RAP1GAP MCTP1 OSGIN2
WNT2B JRK PRRG4 CD4 ITPR1 IL1RAP CD1E SLC7A8 HOMER3 BAIAP3 AHNAK WIPI2 YPEL1 RNF122 PRELID3A HBEGF NCF4 TENT5C OMG MAP4 DYNC1LI2 MTCP1 SNX13

Decreased expression (99):
OVOL1, RWDD3, CHRNA6, XRCC2, OR2F1, ARHGEF26, GCC1, CENPO, ODAD2, POM121, MED9, KCNS1, LONP2, LARP6, R3HCC1L, RFPL3, PARG, NALF1, OR7E156P, CCDC85C, WDR62, TUBA3C, DOK5, SERPINA5, ACADS,
RAB40C, CIC, SLIT2, TRPV1, BTBD2, CERS4, PC, CLSPN, RHOBTB2, LAMP3, CD3D, WDR76, SYNC, CCDC69, DTX2, ZBED1, AGMAT, CORT, CA5BP1, RAB3A, ANKRD7, CD79B, ZNF701, CYP2B7P, LRP2,
CRLF1, RASSF8, B3GALT4, ASPN, ETNK2, ALPK1, BMP15, MYOZ1, IDI2-AS1, LOC729164, FAM169A, APLP1, SDC3, GLRA1, SAYSD1, SRD5A3, RNF39, FAM204A, CLBA1, ADCY6, GPR87, SERPINE2, ARC, CES3, FGL1,
CALCOCO1, KIF13A, NDE1, SLC25A23, HOXC8, STX1A, TLR2, FBXL8, BAHCC1, TRDMT1, HERC5, MPP3, GPR157, CLDN1, SEC14L5, UBTD1, H3C6, KREMEN2, LIME1, TIGD6, IFT54, RAD54L2, LHX6, TNRC6B

Gene list: ampyrone-2249
